Organism: Homo sapiens
Source: Harmonizome dataset Tahoe Therapeutics Tahoe 100M Perturbation Atlas
Set type: drug perturbation
Association: gene-drug perturbation associations by differential expression of gene following drug perturbation
Measurement: gene expression by RNA-seq

Increased expression (100):
- GAPDH (glyceraldehyde-3-phosphate dehydrogenase)
- CLU (clusterin)
- RPS8 (ribosomal protein S8)
- MT2A (metallothionein 2A)
- NDRG1 (N-myc downstream regulated 1)
- ENO1 (enolase 1)
- B2M (beta-2-microglobulin)
- RPS6 (ribosomal protein S6)
- PTMA (prothymosin alpha)
- FTH1 (ferritin heavy chain 1)
- IGF2 (insulin like growth factor 2)
- RPS3 (ribosomal protein S3)
- MTSS1 (MTSS I-BAR domain containing 1)
- RPS13 (ribosomal protein S13)
- PODXL (podocalyxin like)
- MEF2A (myocyte enhancer factor 2A)
- RPLP2 (ribosomal protein lateral stalk subunit P2)
- TMSB4X (thymosin beta 4 X-linked)
- RPS12 (ribosomal protein S12)
- RAI14 (retinoic acid induced 14)
- RPS21 (ribosomal protein S21)
- AHNAK (AHNAK nucleoprotein)
- HSP90B1 (heat shock protein 90 beta family member 1)
- TPT1 (tumor protein, translationally-controlled 1)
- RPL11 (ribosomal protein L11)
- HLA-A (major histocompatibility complex, class I, A)
- RPL35A (ribosomal protein L35a)
- PGK1 (phosphoglycerate kinase 1)
- RPL5 (ribosomal protein L5)
- HLA-B (major histocompatibility complex, class I, B)
- GOLGA4 (golgin A4)
- TIMP3 (TIMP metallopeptidase inhibitor 3)
- BHLHE40 (basic helix-loop-helix family member e40)
- RPL8 (ribosomal protein L8)
- RPS19 (ribosomal protein S19)
- RPL12 (ribosomal protein L12)
- SLC2A1 (solute carrier family 2 member 1)
- FLNB (filamin B)
- YBX1 (Y-box binding protein 1)
- ERO1A (endoplasmic reticulum oxidoreductase 1 alpha)
- RPL37A (ribosomal protein L37a)
- HLA-E (major histocompatibility complex, class I, E)
- EIF2S2 (eukaryotic translation initiation factor 2 subunit beta)
- TPM3 (tropomyosin 3)
- EIF4G2 (eukaryotic translation initiation factor 4 gamma 2)
- KCNMA1 (potassium calcium-activated channel subfamily M alpha 1)
- POTEF (POTE ankyrin domain family member F)
- STC1 (stanniocalcin 1)
- IFITM3 (interferon induced transmembrane protein 3)
- PSMA7 (proteasome 20S subunit alpha 7)
- RPL37 (ribosomal protein L37)
- HSP90AB1 (heat shock protein 90 alpha family class B member 1)
- EEF2 (eukaryotic translation elongation factor 2)
- NAP1L1 (nucleosome assembly protein 1 like 1)
- CALB1 (calbindin 1)
- RPL23 (ribosomal protein L23)
- RPS27A (ribosomal protein S27a)
- SQSTM1 (sequestosome 1)
- ANXA2 (annexin A2)
- ANXA1 (annexin A1)
- RPL7A (ribosomal protein L7a)
- MT1X (metallothionein 1X)
- S100A9 (S100 calcium binding protein A9)
- RPL36 (ribosomal protein L36)
- PPDPF (pancreatic progenitor cell differentiation and proliferation factor)
- RACK1 (receptor for activated C kinase 1)
- MYH9 (myosin heavy chain 9)
- RPL26 (ribosomal protein L26)
- ABI3BP (ABI family member 3 binding protein)
- RPL19 (ribosomal protein L19)
- RPL28 (ribosomal protein L28)
- S100A2 (S100 calcium binding protein A2)
- S100A10 (S100 calcium binding protein A10)
- CD99 (CD99 molecule (Xg blood group))
- RPS29 (ribosomal protein S29)
- PRRC2C (proline rich coiled-coil 2C)
- RPL34 (ribosomal protein L34)
- TGM2 (transglutaminase 2)
- RPS2 (ribosomal protein S2)
- NAV2 (neuron navigator 2)
- RPS27 (ribosomal protein S27)
- CUL4B (cullin 4B)
- ARRDC3 (arrestin domain containing 3)
- TRIO (trio Rho guanine nucleotide exchange factor)
- TTC3 (tetratricopeptide repeat domain 3)
- FLNA (filamin A)
- RPS25 (ribosomal protein S25)
- SERPINE1 (serpin family E member 1)
- SRRM2 (serine/arginine repetitive matrix 2)
- CANX (calnexin)
- RPL17-C18orf32 (RPL17-C18orf32 readthrough)
- EIF1 (eukaryotic translation initiation factor 1)
- ARL6IP1 (ARL6 interacting reticulophagy regulator 1)
- VEGFA (vascular endothelial growth factor A)
- HDGF (heparin binding growth factor)
- P4HA1 (prolyl 4-hydroxylase subunit alpha 1)
- MARCKS (myristoylated alanine rich protein kinase C substrate)
- RPL35 (ribosomal protein L35)
- PABPC1 (poly(A) binding protein cytoplasmic 1)
- NUCKS1 (nuclear casein kinase and cyclin dependent kinase substrate 1)

Decreased expression (100):
CD55, IL1RAPL1, PHLDB2, OSMR, VCL, FOXO1, PRELID2, NRG1, SAMD9, PDLIM5, PALLD, CTNND1, HSD17B2, DPYD, BMAL2, NEK7, DOCK5, RIN2, PTPN13, AOPEP, NDE1, IQCJ-SCHIP1, CEMIP, FOXP1, OSBPL3,
BRIP1, MECOM, DDAH1, NRIP1, CNTNAP3, C4BPB, DDX17, NHS, DAAM1, BCL2L1, ADAMTS1, ARHGAP29, RBM39, EHF, SMAD3, NBEA, NIBAN2, RRAS2, AFAP1L2, YWHAZ, SLC35H1, CORO2A, IL6ST, RIGI, SOX13,
SAR1A, SEMA3C, EPB41L1, MAPK10, KBTBD2, DCUN1D3, DENND2C, SLC45A4, PLXNA2, RHOJ, KIAA0040, EFNA5, SETX, PARP14, SERINC3, PRKCH, NLRP1, ARF1, LUZP1, EFCAB13, NAB1, GM2A, NCEH1, IFI44, ZNF217,
RAB10, IFI16, PPP1R10, ANKRD33B, MCU, SLC12A6, EIF2AK2, PARK7, ADAMTS16, ANKRD28, CDH6, BBS9, LMO7, NPC1, SLC20A1, ETNK1, CDK17, HELZ2, SENP5, WNT2B, ABLIM1, FAM107B, AMOTL1, STAT1, SLCO1B3-SLCO1B7

Gene list: Rucaparib (phosphate)_Hs 766T
Rucaparib (phosphate) perturbation in Hs 766T cell line (Tahoe Therapeutics)
